Organism: Homo sapiens
Source: Harmonizome dataset LINCS L1000 CMAP Signatures of Differentially Expressed Genes for Small Molecules
Set type: small molecule perturbation
Association: gene-small molecule associations by differential expression of gene following small molecule perturbation
Measurement: gene expression by L1000 assay

Increased expression (143):
- 1060P11.3
- AACS (acetoacetyl-CoA synthetase)
- ABAT (4-aminobutyrate aminotransferase)
- ADGRG2 (adhesion G protein-coupled receptor G2)
- AKR1C1 (aldo-keto reductase family 1 member C1)
- AKR1C2 (aldo-keto reductase family 1 member C2)
- AKR7A2 (aldo-keto reductase family 7 member A2)
- ALDH2 (aldehyde dehydrogenase 2 family member)
- ALDOC (aldolase, fructose-bisphosphate C)
- APOD (apolipoprotein D)
- ASCL1 (achaete-scute family bHLH transcription factor 1)
- ASMTL (acetylserotonin O-methyltransferase like)
- ATP2B1 (ATPase plasma membrane Ca2+ transporting 1)
- BANK1 (B cell scaffold protein with ankyrin repeats 1)
- BBLN (bublin coiled coil protein)
- BNIP3L (BCL2 interacting protein 3 like)
- BTG1 (BTG anti-proliferation factor 1)
- C14orf132 (chromosome 14 open reading frame 132)
- CACNA2D2 (calcium voltage-gated channel auxiliary subunit alpha2delta 2)
- CADM1 (cell adhesion molecule 1)
- CALCA (calcitonin related polypeptide alpha)
- CCDC85B (coiled-coil domain containing 85B)
- CCNG2 (cyclin G2)
- CD59 (CD59 molecule (CD59 blood group))
- CD9 (CD9 molecule)
- CEMIP (cell migration inducing hyaluronidase 1)
- CEMIP2 (cell migration inducing hyaluronidase 2)
- CFD (complement factor D)
- CHGB (chromogranin B)
- CIRBP (cold inducible RNA binding protein)
- CLDN3 (claudin 3)
- CLU (clusterin)
- COMP (cartilage oligomeric matrix protein)
- CSGALNACT1 (chondroitin sulfate N-acetylgalactosaminyltransferase 1)
- CXADR (CXADR cell adhesion molecule)
- CYP1B1 (cytochrome P450 family 1 subfamily B member 1)
- DCN (decorin)
- DHRS2 (dehydrogenase/reductase 2)
- DKK1 (dickkopf Wnt signaling pathway inhibitor 1)
- DNAJC6 (DnaJ heat shock protein family (Hsp40) member C6)
- DUSP4 (dual specificity phosphatase 4)
- EEF1A2 (eukaryotic translation elongation factor 1 alpha 2)
- ENPP4 (ectonucleotide pyrophosphatase/phosphodiesterase 4)
- EPAS1 (endothelial PAS domain protein 1)
- EPHX1 (epoxide hydrolase 1)
- ETV5 (ETS variant transcription factor 5)
- EZR (ezrin)
- FADS1 (fatty acid desaturase 1)
- FBXO2 (F-box protein 2)
- FGA (fibrinogen alpha chain)
- FGB (fibrinogen beta chain)
- FGG (fibrinogen gamma chain)
- FOLR1 (folate receptor alpha)
- FZD7 (frizzled class receptor 7)
- G6PD (glucose-6-phosphate dehydrogenase)
- GDE1 (glycerophosphodiester phosphodiesterase 1)
- GLRX (glutaredoxin)
- GM2A (ganglioside GM2 activator)
- GPM6B (glycoprotein M6B)
- GPRC5A (G protein-coupled receptor class C group 5 member A)
- GPRC5B (G protein-coupled receptor class C group 5 member B)
- GPX1 (glutathione peroxidase 1)
- GPX4 (glutathione peroxidase 4)
- GRN (granulin precursor)
- GSN (gelsolin)
- GSTM3 (glutathione S-transferase mu 3)
- H1-2 (H1.2 linker histone, cluster member)
- H2BC12 (H2B clustered histone 12)
- HBP1 (HMG-box transcription factor 1)
- IDUA (alpha-L-iduronidase)
- IER5 (immediate early response 5)
- IFI6 (interferon alpha inducible protein 6)
- IKZF1 (IKAROS family zinc finger 1)
- ISG15 (ISG15 ubiquitin like modifier)
- JAK1 (Janus kinase 1)
- JUND (JunD proto-oncogene, AP-1 transcription factor subunit)
- KCNK3 (potassium two pore domain channel subfamily K member 3)
- KIF2C (kinesin family member 2C)
- LAGE3 (L antigen family member 3)
- LBP (lipopolysaccharide binding protein)
- LCN2 (lipocalin 2)
- LGMN (legumain)
- LHPP (phospholysine phosphohistidine inorganic pyrophosphate phosphatase)
- LRPAP1 (LDL receptor related protein associated protein 1)
- LRRN3 (leucine rich repeat neuronal 3)
- LTBP1 (latent transforming growth factor beta binding protein 1)
- LXN (latexin)
- MATN2 (matrilin 2)
- METRN (meteorin, glial cell differentiation regulator)
- MKNK2 (MAPK interacting serine/threonine kinase 2)
- MT1X (metallothionein 1X)
- NDNF (neuron derived neurotrophic factor)
- NDRG4 (NDRG family member 4)
- NEBL (nebulette)
- NFKB2 (nuclear factor kappa B subunit 2)
- NQO1 (NAD(P)H quinone dehydrogenase 1)
- NR4A2 (nuclear receptor subfamily 4 group A member 2)
- NRCAM (neuronal cell adhesion molecule)
- P4HTM (prolyl 4-hydroxylase, transmembrane)
- PAPSS2 (3'-phosphoadenosine 5'-phosphosulfate synthase 2)
- PBXIP1 (PBX homeobox interacting protein 1)
- PCCB (propionyl-CoA carboxylase subunit beta)
- PCYOX1 (prenylcysteine oxidase 1)
- PEBP1 (phosphatidylethanolamine binding protein 1)
- PEG10 (paternally expressed 10)
- PIP5K1B (phosphatidylinositol-4-phosphate 5-kinase type 1 beta)
- PON3 (paraoxonase 3)
- POR (cytochrome p450 oxidoreductase)
- PPP3CA (protein phosphatase 3 catalytic subunit alpha)
- PRAF2 (PRA1 domain family member 2)
- PRDX2 (peroxiredoxin 2)
- PRKAR2B (protein kinase cAMP-dependent type II regulatory subunit beta)
- PROM1 (prominin 1)
- PSD3 (pleckstrin and Sec7 domain containing 3)
- PTGDS (prostaglandin D2 synthase)
- RARRES1 (retinoic acid receptor responder 1)
- RASSF2 (Ras association domain family member 2)
- REEP1 (receptor accessory protein 1)
- RNASET2 (ribonuclease T2)
- RTN3 (reticulon 3)
- SAT1 (spermidine/spermine N1-acetyltransferase 1)
- SCG2 (secretogranin II)
- SCGB2A1 (secretoglobin family 2A member 1)
- SCNN1A (sodium channel epithelial 1 subunit alpha)
- SLC24A3 (solute carrier family 24 member 3)
- SLPI (secretory leukocyte peptidase inhibitor)
- SNAP25 (synaptosome associated protein 25)
- SOX9 (SRY-box transcription factor 9)
- SPINK2 (serine peptidase inhibitor Kazal type 2)
- SPTSSA (serine palmitoyltransferase small subunit A)
- SQSTM1 (sequestosome 1)
- STAT1 (signal transducer and activator of transcription 1)
- SYT1 (synaptotagmin 1)
- SYT11 (synaptotagmin 11)
- TENT5A (terminal nucleotidyltransferase 5A)
- TGFBR3 (transforming growth factor beta receptor 3)
- THEMIS2 (thymocyte selection associated family member 2)
- TLE1 (TLE family member 1, transcriptional corepressor)
- TM7SF2 (transmembrane 7 superfamily member 2)
- TPD52L1 (TPD52 like 1)
- TXNRD1 (thioredoxin reductase 1)
- UCHL1 (ubiquitin C-terminal hydrolase L1)
- ZKSCAN1 (zinc finger with KRAB and SCAN domains 1)

Decreased expression (69):
- ADORA2B (adenosine A2b receptor)
- ADRB2 (adrenoceptor beta 2)
- ALDH1A2 (aldehyde dehydrogenase 1 family member A2)
- ANP32E (acidic nuclear phosphoprotein 32 family member E)
- ANXA1 (annexin A1)
- ATF1 (activating transcription factor 1)
- BCL2A1 (BCL2 related protein A1)
- BLMH (bleomycin hydrolase)
- CA12 (carbonic anhydrase 12)
- CD69 (CD69 molecule)
- CHORDC1 (cysteine and histidine rich domain containing 1)
- CLEC2B (C-type lectin domain family 2 member B)
- COL4A2 (collagen type IV alpha 2 chain)
- CXCL1 (C-X-C motif chemokine ligand 1)
- CXCL14 (C-X-C motif chemokine ligand 14)
- CXCL8 (C-X-C motif chemokine ligand 8)
- DEK (DEK proto-oncogene)
- EIF5A (eukaryotic translation initiation factor 5A)
- ENO1 (enolase 1)
- FAS (Fas cell surface death receptor)
- FBL (fibrillarin rRNA 2'-O-methyltransferase)
- FBN2 (fibrillin 2)
- FOSL1 (FOS like 1, AP-1 transcription factor subunit)
- GBP1 (guanylate binding protein 1)
- HMGA2 (high mobility group AT-hook 2)
- HOXB7 (homeobox B7)
- IFI16 (interferon gamma inducible protein 16)
- IFRD2 (interferon related developmental regulator 2)
- IL1B (interleukin 1 beta)
- IPO5 (importin 5)
- JADE2 (jade family PHD finger 2)
- KRT18 (keratin 18)
- LMNB1 (lamin B1)
- LSM5 (LSM5 homolog, U6 small nuclear RNA and mRNA degradation associated)
- MAFB (MAF bZIP transcription factor B)
- MAPK13 (mitogen-activated protein kinase 13)
- MLLT11 (MLLT11 transcription factor 7 cofactor)
- MOK (MOK protein kinase)
- MYBL2 (MYB proto-oncogene like 2)
- NETO2 (neuropilin and tolloid like 2)
- NIBAN1 (niban apoptosis regulator 1)
- NID1 (nidogen 1)
- P3H2 (prolyl 3-hydroxylase 2)
- PARP2 (poly(ADP-ribose) polymerase 2)
- PLAC8 (placenta associated 8)
- PLBD1 (phospholipase B domain containing 1)
- PLSCR1 (phospholipid scramblase 1)
- POLE2 (DNA polymerase epsilon 2, accessory subunit)
- PSMB8 (proteasome 20S subunit beta 8)
- PTGER3 (prostaglandin E receptor 3)
- PYCR1 (pyrroline-5-carboxylate reductase 1)
- RFC4 (replication factor C subunit 4)
- RRS1 (regulator of ribosome synthesis 1)
- S100A10 (S100 calcium binding protein A10)
- SERPINB2 (serpin family B member 2)
- SLC16A1 (solute carrier family 16 member 1)
- SLC7A11 (solute carrier family 7 member 11)
- SPART (spartin)
- SPATS2L (spermatogenesis associated serine rich 2 like)
- SPP1 (secreted phosphoprotein 1)
- SPRY2 (sprouty RTK signaling antagonist 2)
- SRC (SRC proto-oncogene, non-receptor tyrosine kinase)
- TMEM97 (transmembrane protein 97)
- TSPAN4 (tetraspanin 4)
- TUBB (tubulin beta class I)
- TUSC3 (tumor suppressor candidate 3)
- USP1 (ubiquitin specific peptidase 1)
- YBX3 (Y-box binding protein 3)
- ZEB1 (zinc finger E-box binding homeobox 1)

Set: BRD-K64890080_BI-2536_MCF10A_24_h_1.11_um
